Raltitrexed_A-427
Homo sapiens, Harmonizome dataset Tahoe Therapeutics Tahoe 100M Perturbation Atlas

Raltitrexed perturbation in A-427 cell line (Tahoe Therapeutics)

Set type: drug perturbation
Association: gene-drug perturbation associations by differential expression of gene following drug perturbation
Measurement: gene expression by RNA-seq

Increased expression (100):
HSP90AB1, AREG, TPM3, CCN2, HSPA8, RRM2, HSPA9, SRRM2, PCBP2, HNRNPA2B1, VMP1, HNRNPA1, EIF4G1, EIF1, ACTG1, POLR2A, P4HB, RTN4, CCNL1, EGR1, HIVEP2, CRIM1, PABPC1, JMJD1C, BRD2,
MAP1B, PDIA6, YBX1, SON, EIF4B, BIRC3, SETD5, HLA-A, PRRC2C, ATP11A, CPOX, NCAPD2, HSP90AA1, KTN1, ZNF638, NUMA1, NDUFV2, C6orf62, EEF1A1, MMP12, TRA2B, WNK1, YAP1, PCM1, TPI1,
RAD51B, APLP2, DDIT3, KMT2D, DYNC1H1, SMC1A, LOC112694756, HUWE1, EZR, ITGB1, AKAP9, MED13L, HNRNPM, SRRM1, PGK1, HNRNPU, PRRC2A, EEF2, SYNE2, MYH9, YEATS2, POTEF, EIF4A2, TBK1, SFPQ,
SLC7A11, TRIO, CEP192, PHC3, RAPGEF6, RPS12, UBE2D3, PSMD11, MYL6, SMC4, PFN1, PHLDA1, RPS6, SLC2A3, MTHFD2, CNBP, SPAG9, TEAD1, ECT2, SUPT16H, TMBIM6, UBR4, UBC, EPHA6, ZNF292

Decreased expression (100):
VIM NLGN1 SEMA3A PCDH7 CLDN1 LRRTM4 SCD ZNF804A IFIH1 SMURF2 PDE4D CUBN DPYD ALDH1A1 HMGA2 RASAL2 ROBO2 DLC1 MYL12B BCHE MTAP HSPA5 SERPINB2 CCND1 RPS24
TMSB10 PTMA TPT1 VDAC1 GNAS ANKRD12 SRGAP1 EHBP1 ARL6IP1 TFPI RIMS2 SEMA3C TMEM123 NR5A2 FSTL5 TMEM131 TENM3 GNB1 MYL12A VTI1A RACK1 KPNB1 PCDH9 BRI3BP RPL35A
RPL34 S100A10 HMGA1 CDK6 ANKHD1 ANXA1 ERBB4 INTS6 KCNQ5 NAV3 CELF2 ASPH TAS2R14 AK1 DIAPH2 L3MBTL4 EGFR S100A6 RSL1D1 VCAN NAP1L1 RPL38 RAP1GDS1 MTHFD1L CSMD3
CCSER1 RABGAP1L ZNF519 TWSG1 ITGA2 KLF6 DNAH14 CARD16 THSD7A SLC25A36 EPCAM CCT8 ITGBL1 ZFR EIF4G3 LMO7 AHNAK SRSF9 FBXO27 LARS1 FAM110C UBE2E2 EPHA5 RPL6 COMMD10
